# CPC013 ASC 24H-s1085-10.0

Organism: Homo sapiens
Source: Enrichr library LINCS L1000 Chem Pert
Set type: genes differentially expressed after treatment with a drug or compound
Resource: https://clue.io/

Up-regulated or higher (88):
BIN3-IT1, COX7B, IL6ST, ALMS1, GHR, RASA1, ITGB2, ASS1, DPT, APBB2, ACOT9, ANGPTL2, GNAS, CD93, NFIB, CRISP1, MELK, DKFZP434A062, ANK1, GNAQ, EHD4, TNFRSF4, ACVR1B, ACOX1, LOC220594,
CARMIL1, TOR1A, DR1, ANXA7, ITIH4, ACTL7A, VCAM1, TDRD3, GNG13, EXT1, IGHM, NFKB2, ATXN2L, ATXN1, DKK3, GOLGA1, ATF7IP, C2CD2L, ITGA8, LCOR, BABAM2, C6orf120, IPO13, PCM1, HNRNPL,
ATP5MJ, NSUN6, FZD5, CDC25A, DLX5, CAMSAP1, CAMK2B, CAT, POLR2K, CCNA1, PPP6R1, BCL7B, KIR3DL1, FLAD1, HEBP2, HEG1, ADARB1, LHFPL6, ARID1A, GATA3, TPP1, TRIM2, DFFA, BMP15, NUP160,
ELK1, CCDC22, CCR1, FMO2, HCG4B, DNASE1L3, C10orf95, IDS, DNAL4, GAR1, ITSN1, UCP3, ITCH

Down-regulated or lower (138):
- MFSD1 (major facilitator superfamily domain containing 1)
- SNCA (synuclein alpha)
- NRSN2 (neurensin 2)
- ATRX (ATRX chromatin remodeler)
- PPAN (peter pan homolog)
- KLHDC8A (kelch domain containing 8A)
- MYOZ1 (myozenin 1)
- IFNA2 (interferon alpha 2)
- RFX5 (regulatory factor X5)
- PCLAF (PCNA clamp associated factor)
- NRTN (neurturin)
- BABAM2 (BRISC and BRCA1 A complex member 2)
- HINT1 (histidine triad nucleotide binding protein 1)
- EIF4G1 (eukaryotic translation initiation factor 4 gamma 1)
- ABCA2 (ATP binding cassette subfamily A member 2)
- DUSP4 (dual specificity phosphatase 4)
- ASGR1 (asialoglycoprotein receptor 1)
- ATP13A1 (ATPase 13A1)
- APEH (acylaminoacyl-peptide hydrolase)
- SKP1 (S-phase kinase associated protein 1)
- CDC14B (cell division cycle 14B)
- MOG (myelin oligodendrocyte glycoprotein)
- LPAR2 (lysophosphatidic acid receptor 2)
- BCR (BCR activator of RhoGEF and GTPase)
- JPT2 (Jupiter microtubule associated homolog 2)
- GPX1 (glutathione peroxidase 1)
- BOP1 (BOP1 ribosomal biogenesis factor)
- FZD1 (frizzled class receptor 1)
- CCT8L2 (chaperonin containing TCP1 subunit 8 like 2)
- ANKRD12 (ankyrin repeat domain 12)
- ALX3 (ALX homeobox 3)
- AASDHPPT (aminoadipate-semialdehyde dehydrogenase-phosphopantetheinyl transferase)
- GIPC1 (GIPC PDZ domain containing family member 1)
- CD81 (CD81 molecule)
- SH3BP5 (SH3 domain binding protein 5)
- MEP1A (meprin A subunit alpha)
- IQGAP1 (IQ motif containing GTPase activating protein 1)
- FOXI1 (forkhead box I1)
- CD7 (CD7 molecule)
- BTN3A1 (butyrophilin subfamily 3 member A1)
- H4C4 (H4 clustered histone 4)
- BUB1 (BUB1 mitotic checkpoint serine/threonine kinase)
- NRXN1 (neurexin 1)
- NAV2 (neuron navigator 2)
- CAPNS1 (calpain small subunit 1)
- DMAC2L (distal membrane arm assembly component 2 like)
- KNL1 (kinetochore scaffold 1)
- ADCY2 (adenylate cyclase 2)
- FKBP1A (FKBP prolyl isomerase 1A)
- CHRNA6 (cholinergic receptor nicotinic alpha 6 subunit)
- DLEC1 (DLEC1 cilia and flagella associated protein)
- HEMK1 (HemK methyltransferase 1, mitochondrial release factors N(5)-glutamine)
- PMM2 (phosphomannomutase 2)
- BCKDK (branched chain keto acid dehydrogenase kinase)
- EIF4A1 (eukaryotic translation initiation factor 4A1)
- HPCAL4 (hippocalcin like 4)
- EP300 (EP300 lysine acetyltransferase)
- FGF18 (fibroblast growth factor 18)
- BHLHE40 (basic helix-loop-helix family member e40)
- DNAH9 (dynein axonemal heavy chain 9)
- EFCAB14 (EF-hand calcium binding domain 14)
- PPP1CA (protein phosphatase 1 catalytic subunit alpha)
- CCDC25 (coiled-coil domain containing 25)
- DAXX (death domain associated protein)
- GNAT1 (G protein subunit alpha transducin 1)
- APOBEC3G (apolipoprotein B mRNA editing enzyme catalytic subunit 3G)
- CRB1 (crumbs cell polarity complex component 1)
- BAD (BCL2 associated agonist of cell death)
- ABHD17A (abhydrolase domain containing 17A, depalmitoylase)
- EPRS1 (glutamyl-prolyl-tRNA synthetase 1)
- NOTCH1 (notch receptor 1)
- GJB5 (gap junction protein beta 5)
- TANC2 (tetratricopeptide repeat, ankyrin repeat and coiled-coil containing 2)
- EGFL7 (EGF like domain multiple 7)
- STAT5B (signal transducer and activator of transcription 5B)
- NTRK2 (neurotrophic receptor tyrosine kinase 2)
- ATXN2 (ataxin 2)
- CR2 (complement C3d receptor 2)
- PRPF40A (pre-mRNA processing factor 40A)
- CCZ1 (CCZ1 vacuolar protein trafficking and biogenesis associated)
- CCDC81 (coiled-coil domain containing 81)
- ADAT1 (adenosine deaminase tRNA specific 1)
- BCS1L (BCS1 ubiquinol-cytochrome c reductase complex chaperone)
- DTNB (dystrobrevin beta)
- ASPN (asporin)
- PREPL (prolyl endopeptidase like)
- ABCE1 (ATP binding cassette subfamily E member 1)
- HOXA6 (homeobox A6)
- MNAT1 (MNAT1 component of CDK activating kinase)
- CLN3 (CLN3 lysosomal/endosomal transmembrane protein, battenin)
- DICER1 (dicer 1, ribonuclease III)
- GRM1 (glutamate metabotropic receptor 1)
- DOCK6 (dedicator of cytokinesis 6)
- ANK2 (ankyrin 2)
- CYP1A1 (cytochrome P450 family 1 subfamily A member 1)
- FOXG1 (forkhead box G1)
- SMARCD2 (SWI/SNF related BAF chromatin remodeling complex subunit D2)
- ICAM3 (intercellular adhesion molecule 3)
- TUBB6 (tubulin beta 6 class V)
- ERGIC3 (ERGIC and golgi 3)
- IL1R1 (interleukin 1 receptor type 1)
- CD24 (CD24 molecule)
- CD84 (CD84 molecule)
- ALOX5AP (arachidonate 5-lipoxygenase activating protein)
- C2CD2 (C2 calcium dependent domain containing 2)
- RFC2 (replication factor C subunit 2)
- BCAT1 (branched chain amino acid transaminase 1)
- ACVR1 (activin A receptor type 1)
- IFT81 (intraflagellar transport 81)
- BBS10 (Bardet-Biedl syndrome 10)
- KCNH6 (potassium voltage-gated channel subfamily H member 6)
- MYL9 (myosin light chain 9)
- COL8A1 (collagen type VIII alpha 1 chain)
- CROCC (ciliary rootlet coiled-coil, rootletin)
- DHTKD1 (dehydrogenase E1 and transketolase domain containing 1)
- KDM4A (lysine demethylase 4A)
- KIRREL1 (kirre like nephrin family adhesion molecule 1)
- AMACR (alpha-methylacyl-CoA racemase)
- PSTPIP1 (proline-serine-threonine phosphatase interacting protein 1)
- COA1 (cytochrome c oxidase assembly factor 1)
- RBM15B (RNA binding motif protein 15B)
- PAK4 (p21 (RAC1) activated kinase 4)
- GLOD4 (glyoxalase domain containing 4)
- RASGRF1 (Ras protein specific guanine nucleotide releasing factor 1)
- XYLB (xylulokinase)
- CDK6 (cyclin dependent kinase 6)
- GFAP (glial fibrillary acidic protein)
- DUS1L (dihydrouridine synthase 1 like)
- LINC01565 (long independently transcribed non-coding RNA 1565)
- TIMM17B (translocase of inner mitochondrial membrane 17B)
- IDH3A (isocitrate dehydrogenase (NAD(+)) 3 catalytic subunit alpha)
- AKT3 (AKT serine/threonine kinase 3)
- HILPDA (hypoxia inducible lipid droplet associated)
- P2RY13 (purinergic receptor P2Y13)
- REG1CP (regenerating family member 1 gamma, pseudogene)
- CD247 (CD247 molecule)
- IL1A (interleukin 1 alpha)
- ALMS1 (ALMS1 centrosome and basal body associated protein)
